Organism: Homo sapiens
Source: Harmonizome dataset CMAP Signatures of Differentially Expressed Genes for Small Molecules
Set type: small molecule perturbation
Association: gene-small molecule associations by differential expression of gene following small molecule perturbation
Measurement: gene expression by microarray

Increased expression (99):
SYT17, HLA-DPA1, HOXA4, GNAQ, ALDH3B1, SYCP2, IL15RA, ATAD5, ZNF609, CUL4B, MAPK7, MPP2, HSPA12A, F8, RPS3A, ULBP2, RGS2, ELOVL5, FGGY, KREMEN2, MAFF, SEC61A2, BLVRA, ALDH7A1, PBXIP1,
PTPN11, SCAPER, EFEMP1, CYP2R1, PGAP1, IQSEC2, EHD2, KCNAB1, CLN6, PHKG1, ZNF235, NFX1, CAVIN1, PMAIP1, TRAK1, SLC6A8, KDM4B, CRYBG3, GPC4, ZDHHC14, CUL2, SUPT20H, ZNF646, TMPO, PAX8,
ARMCX2, TRAF5, FYN, C21orf91, LPCAT3, VLDLR, OPTN, ZNF428, MTSS1, CWC25, WASL, INPP4A, EMSY, SEMA3F, CXADR, TMEFF1, MUC3B, POLG, PLPPR2, RNF24, PHC3, GLRX, STX1A, INPP1, EPOR,
NUDCD3, ZNF442, BMP7, GLI3, MDM2, DSE, PECR, TGFB1I1, PDE4A, SPAG4, PGM1, LINC03124, AUTS2, WWTR1, PROS1, RRAGD, ABCB9, SEMA6A, FBXO2, SALL2, ARHGAP4, KIF5C, ELL, ZNF318

Decreased expression (97):
VPS33A NDE1 KIAA0894 ARHGEF26 DAPK3 MAN2C1 UBTD1 GSTM2 CRADD TUBGCP5 MXD3 DNM1 MAP3K6 CDK3 OPN3 CAMKMT NUS1P3 UBXN6 TTC23 SEMA4A PDLIM2 ABHD14A PACS1 H2BC6 TEDC2
PTDSS2 SMPD2 CRABP1 CCDC88C NDRG1 ZNF124 DCP1A SLC41A3 SARS2 RPAP2 SPIDR GRTP1 MTRF1 STEEP1 ZNF33B KDM5C PIK3R2 POLR1B ZNF250 SERPINA3 CENPQ ZNF276 ECI1 ANKZF1 SECISBP2
NOL6 H2BC4 FOSL1 ZNF329 DGCR11 SPAG7 IP6K2 B4GALT2 USP18 TASL PEMT AGPAT3 RAMP1 H2AC14 DSPP XRCC3 MUL1 ZCWPW1 SPINK4 KLF3 VASH2 NUDT6 MIS18BP1 TIMM50 TRPM4
DSCAM ZNF816 H2AC11 RABGGTA LRRC8E TAF1A TRMT2A PODXL2 ATF3 FAM53B KPTN LY6D PYGB SIL1 TMEM39B NDUFAF7 DDIT3 RIPK1 CYP26A1 NR1H3 ZBED8 FGD6

Set: valproic acid-6934
